BRD-K51443908_-666_HA1E_6.0_h_10.0_um
Homo sapiens, Harmonizome dataset LINCS L1000 CMAP Signatures of Differentially Expressed Genes for Small Molecules

Set type: small molecule perturbation
Association: gene-small molecule associations by differential expression of gene following small molecule perturbation
Measurement: gene expression by L1000 assay

Increased expression (50):
1060P11.3, ARHGEF2, CAST, CD55, CNPY3, CXCL14, DDIT4, EDN1, EFEMP1, EMP1, EXOSC4, FBP1, FOLR1, GATA3, GDF15, GRIA2, HDGFL3, HERPUD1, HMOX1, INHBA, IVNS1ABP, JCHAIN, JMJD1C, MICAL2, MT1E,
MT1F, MT1G, MT1H, MT1HL1, MT1M, MYC, NEAT1, NT5E, NUPR1, PCK2, PHGDH, PLAT, PLAU, PLBD1, RGS4, RUBCNL, SEC14L1, SERPINA1, SERPINE1, SLC25A36, SMURF2, SRRM2, TBX2, UGCG, ZNF91

Decreased expression (34):
PFKP, PLK1, S100A9, CALM3, HOXA10, RRM2, CD24, STAR, TNFSF10, CBX1, PLEKHM1, CST7, S100A7, MCM3, MATN2, CYTL1, AKR1B10, ALDH1A1, TUBB2A, S100A8, KLK11, SNX11, CCNB1, NRN1, BLCAP,
SELENOP, SORL1, FASTKD5, NHERF1, SLPI, ADM, DLK1, JAG1, ADD3
